Organism: Homo sapiens
Source: Harmonizome dataset LINCS L1000 CMAP Chemical Perturbation Consensus Signatures
Set type: small molecule perturbation
Association: gene-small molecule associations by differential expression of gene following small molecule perturbation
Measurement: gene expression by L1000 assay

Increased expression (247):
RAB11FIP2 ZNF586 CHN1 CAMK2N1 DERA TNFRSF21 SELL MAPKAPK2 BPHL TULP4 FBLN5 FMNL1 NDUFAF3 MAP7 CREB1 FPR3 GRIA3 GALE GATM EDEM1 PARP2 STAM RAB38 MORC4 RABL6
CAST COTL1 FCN3 KIF1A FAM114A1 MAGEC1 UTP18 WTAP CCT4 AKTIP SCEL TM7SF3 CXCL5 HK1 HACD3 PFDN6 GCDH PTPRC GPX1 ZNF329 PSMB7 BICD2 MTARC2 MYOG FAM13A
DDX25 DIRAS3 SIT1 AUTS2 MAGEC2 EHD3 HS3ST3A1 ST6GALNAC5 DAXX P2RX5 CCT5 PRMT8 SPCS1 VARS1 EMC9 RNF17 PRR15L EDF1 BCL7A SACK1E FCER1A ACKR4 FAS OSBPL3 ZNF134
PPAN GPR63 PREPL FOXF2 PPFIBP1 KCNS3 EMX2 CCDC47 GGCX MRPL24 AKAP12 MAGEB2 VASH2 LY9 OCA2 TEX14 CEP70 REXO5 ZNF551 GPR4 TAF1A ZNF671 KPNA5 GALR1 TMEM39B
CXCR4 AKR7A3 ZPR1 KLF6 HIVEP2 ADGRF1 CDC42 ADI1 LDHC FAM149A PPP3CA ESR2 RUNX1T1 RANBP9 POMZP3 GALNT14 TMEM51 RETREG1 PSG1 DYRK3 NOX4 CCDC88A EVC TRAPPC3 ZNF362
MGAM SLC22A2 SIK1 NNMT ANXA10 RNF121 SLC39A8 MSTN DSE FKBP4 MTCH2 DGKB NELFE TMEM176B MYLK EIF4A1 PSMB6 UBA5 CYFIP2 TCP1 FIS1 ASAP2 GPATCH2 TTC28 NGLY1
CACNA2D2 MRPL4 BBS7 FARSA CYP3A7 ADSL VIM REPS1 PFDN2 YRDC ARHGEF10 ANKS1B ZNF711 BABAM2 MYF5 CCNE1 MSL3 SYNCRIP HLCS DAB2 WDR41 MSRB2 SNAPC4 THSD7A PLEKHJ1
HSPA1L PRRX1 CHEK2 MCL1 GRB7 PLAAT3 KIAA0040 ZNF91 VAMP8 ARHGEF26 SIRPG DENND1B CYP4A11 DAG1 UFSP2 POLR2J4 LONP2 RAMP3 ZNF556 CIAPIN1 TMEM176A ACTR8 ETV1 GOT2 GAB1
CD53 PDGFC GREM2 ADD2 BLNK TEX28 NUP188 TMEM208 SCAF4 RAI14 FCHSD2 SH2D3A KLHL12 UTP25 DLL3 KDM4D SPOCK2 FOXL2 SEC61A2 CCDC91 SEMA5A KIF13A NMU TXLNG MLLT11
RBMXL2 NIT2 SMC6 RABEP1 SH3BP4 RAD23A CYP2R1 HCFC2 RAP1GDS1 FGFR2 HSPA5 NFE2L2 ECI2 UBIAD1 SMUG1 NCOA1 TDO2 EIPR1 HARS1 PPP1R14B ZNF304 ZDHHC14

Decreased expression (288):
ABCC5 HAT1 DYNC1I2 C5 RASA1 HES1 CEP192 SLC37A4 CDKN1B RPS5 E2F2 CASP7 TXNRD1 PARP6 TIAM1 PRPF40A PGAM1 SPOP BACE2 NPY1R ITGAV RNMT ATF2 CES1 RPL17
IL1RAPL2 SLC36A1 MPP3 TRPM4 RPL13A FGL1 CD300C CYP1B1 DUSP2 TSPAN2 SLC5A6 RPL19 ITGAX DRD2 SPINK1 KLHL9 CD244 TCTN1 DNAJB6 PLCXD1 NPY5R IL9R HTR1F HAND2-AS1 MACROH2A2
GDPD2 UNC5C RPL30 SPAG11B SNAP25 APOE CRISP1 PRDM11 TBC1D12 ARHGAP26 SSB ELSPBP1 ITM2B LMOD1 CNMD MFGE8 MMP12 SEZ6L2 THOC1 GTPBP3 RPL13 RPL36AL IFT74 KCND1 ROCK1
RPL8 OPRL1 RUSC2 APOB ADRB3 SMTN MGP FGG COL4A5 COL4A6 GGTLC2 DNMT3A CAMK1G KDSR PIGZ FAF2 VSNL1 UBE2A KIR3DL1 PIK3R5 GYG2 FGF4 H2BC12 MYOM2 MICALL2
SGK2 MTR ARGLU1 FOXJ1 PKP1 GNAI1 FNTA PRY SDF2 CALHM2 RPS19 COL11A2 TTLL3 SERPINB13 UBE2V1 PTPN2 ID4 SSTR4 TRIM21 HMGB3 NKG7 APOBEC3A COQ8A ITGA7 SOX3
PDIA2 FAXDC2 ARFGEF2 MECP2 EIF5B ING4 PRKCQ PCCA ACACB RAC2 EMC2 RPL21 ATP6V0E1 FGB WASF3 MMRN1 CLCN7 EFR3A PRAF2 NDST4 MATN2 RBMX2 LOC202181 KCNMB2 DHDDS
DCTN5 COL3A1 LCT OR6A2 LIMS2 HIVEP3 VPS13B KCNE4 AOPEP DIXDC1 GABRP APOA2 DVL3 EFR3B SOCS2 EXT2 FGA METRN SH2D1A OCEL1 FOXK2 TPT1 MCM6 PLCE1 CRYBA4
POLR2B RPL31 CX3CR1 SYCP1 DOCK5 SYK TM9SF4 KLRD1 HNRNPA3 ZNF217 B9D2 PTGER3 STARD7 HP1BP3 SV2B LGR4 PIGL RPS27 OR10H3 NPTXR ANXA2 ELN GSDMD CTRL RTCB
ATXN8OS SPP1 SMARCD3 ELOVL5 CDC42EP4 GLB1L2 TTR CLEC11A RYR3 EDDM3B SMCHD1 SLC35D2 DISC1 PYGM RAP2C GPATCH8 DBH SUCLA2 AZF1 JAG1 LRP8 TBC1D8 GAPDH EPHX1 OPN1SW
DLG5 OGN NLRP3 TTLL4 NR1I2 IFITM1 RPL18 NPY CCL4 ITIH2 AGR2 KRT76 KRT14 HSF4 CLPS CD8A C2CD5 POSTN CALCOCO1 HS3ST2 NOX5 FTL PNISR TBX21 CDH17
RPS29 ALB PSTPIP1 NEUROD2 TNF ASPN ADAM7 CNN1 RPL23A NPPB CCDC177 NCOA3 GPR20 NGFR FABP1 CKMT2 GPX2 GUSB ANAPC5 GPR3 BCAS3 ABCA5 FAM163A MGAT5 GAN
DUOX2 IFNW1 OR1F1 THRA FNBP1 SKP1 GPR12 MAST2 ST8SIA4 CALCA AMBP GLS WHRN

Gene list: AM-095
